Organism: Homo sapiens
Source: Enrichr library LINCS L1000 Chem Pert
Set type: genes differentially expressed after treatment with a drug or compound
Resource: https://clue.io/

Up-regulated or higher (50):
- IMPG1 (interphotoreceptor matrix proteoglycan 1)
- HUNK (hormonally up-regulated Neu-associated kinase)
- LOX (lysyl oxidase)
- C1orf56 (chromosome 1 open reading frame 56)
- OTOF (otoferlin)
- PPP6R1 (protein phosphatase 6 regulatory subunit 1)
- MLNR (motilin receptor)
- HTR3A (5-hydroxytryptamine receptor 3A)
- NR0B1 (nuclear receptor subfamily 0 group B member 1)
- SIGLEC8 (sialic acid binding Ig like lectin 8)
- KNG1 (kininogen 1)
- SPICE1 (spindle and centriole associated protein 1)
- SHTN1 (shootin 1)
- KDR (kinase insert domain receptor)
- AKIRIN2-AS1
- KERA (keratocan)
- MVB12B (multivesicular body subunit 12B)
- ATP6V1E1 (ATPase H+ transporting V1 subunit E1)
- IGHA1 (immunoglobulin heavy constant alpha 1)
- MRPL15 (mitochondrial ribosomal protein L15)
- ATP2A3 (ATPase sarcoplasmic/endoplasmic reticulum Ca2+ transporting 3)
- KIF18B (kinesin family member 18B)
- CEP104 (centrosomal protein 104)
- FGA (fibrinogen alpha chain)
- PTPRC (protein tyrosine phosphatase receptor type C)
- ADAMTS8 (ADAM metallopeptidase with thrombospondin type 1 motif 8)
- NR0B2 (nuclear receptor subfamily 0 group B member 2)
- ARHGAP35 (Rho GTPase activating protein 35)
- TDRD3 (tudor domain containing 3)
- ITIH3 (inter-alpha-trypsin inhibitor heavy chain 3)
- COIL (coilin)
- KIF20A (kinesin family member 20A)
- TBC1D1 (TBC1 domain family member 1)
- MARS1 (methionyl-tRNA synthetase 1)
- LDLR (low density lipoprotein receptor)
- ART3 (ADP-ribosyltransferase 3 (inactive))
- WASHC3 (WASH complex subunit 3)
- CTBP2 (C-terminal binding protein 2)
- RPAIN (RPA interacting protein)
- LOC100507619
- AAGAB (alpha and gamma adaptin binding protein)
- WFDC8 (WAP four-disulfide core domain 8)
- NR4A1 (nuclear receptor subfamily 4 group A member 1)
- ARHGEF10 (Rho guanine nucleotide exchange factor 10)
- SH2D3A (SH2 domain containing 3A)
- PDS5A (PDS5 cohesin associated factor A)
- ATOSB (atos homolog B)
- NYX (nyctalopin)
- PRPF18 (pre-mRNA processing factor 18)
- FSD1 (fibronectin type III and SPRY domain containing 1)

Down-regulated or lower (134):
AASDHPPT, ABCC6, ABR, ACAT2, ADAM17, ADCY7, ADCY9, ADM, AGPAT1, AKAP17A, ALOXE3, ANXA11, ARHGEF18, ARL4C, ARMH3, ATP2A3, ATP2B1, ATP6V0C, BACE2, BAHD1, BCL6, BCLAF1, BLOC1S1, BLVRA, BTD,
BTF3, BTK, CACNB1, CASP2, CCDC25, CCDC81, CCL18, CCT8L2, CCZ1, CD207, CD24, CD6, CENPS, CEP83, CHD3, CHRNG, CIB2, CIRBP, CISD1, CLBA1, CLDN18, CLUL1, COG7, COPS7A, COPS8,
CREBBP, CREBZF, CTNNA1, CYREN, DCPS, DENND3, DGKE, DHRS2, DLEC1, DOCK6, DR1, DRD1, DUSP3, DUSP4, EBP, ELP5, EPB41L1, ERAP1, ERBB3, FAM163A, FAM184A, FANCI, FASTKD2, FBXL15, FBXW10B,
FMO2, FUBP1, GAPDH, GFI1B, GH1, GNG11, GRK5, GRM2, H2BC8, HADH, HADHB, HESX1, HMGCR, IL1R1, INPP1, IPO9, KHDC4, LHCGR, LSR, METRN, MRPS16, MTCL1, NOL8, NOP16, NOTCH1,
NPEPL1, NRSN2, NRTN, OPLAH, PEX11A, PIN1, POLE2, PRKAR1B, PYGL, RAI14, RBKS, RETREG2, RSRP1, SESN1, SOCS2, TFDP1, THRA, TICAM1, TMCO1, TPD52L2, TRAPPC11, TSPAN6, UFM1, WASHC4, WDR83OS,
WIPI1, ZNF274, ZNF586, ZNF783, ZNF787, ZNF79, ZNHIT2, ZNHIT3, ZNHIT6

Gene set: CPC008 MCF7 24H-BRD-K98173387-10.0
